Set: CPC019 VCAP 24H-trichostatin a-10.0
Species: Homo sapiens
Database: Enrichr library LINCS L1000 Chem Pert
Set type: genes differentially expressed after treatment with a drug or compound
Resource: https://clue.io/

Up-regulated or higher (146):
CMPK1 CCDC144A LOC100508797 ST6GALNAC2 ALDH18A1 GPD2 SPAG7 C11orf71 BEST2 EDEM2 LHFPL6 APLP1 GALNT3 ADRA1A AIMP1 CACNA1D C6orf62 ARHGAP19 ANK1 EI24 CACNB2 ITGB4 DDX52 RAB3GAP2 PRDX6
SLC25A14 APIP GNAT1 GADD45A IL16 PLPBP ARNT CA12 SYTL2 AKR1C3 CD46 PLXND1 MAP3K4 MELK EPB41L1 NSUN5 ANP32A CHMP6 GCFC2 NPAS2 LEPR WWC2 LSM14A COPZ1 DHX8
LAMA3 PPP6R1 AKR7A2 PRCP AKAP9 GOLGB1 IFNA2 GREB1 VWA7 APLNR FBL DDX27 TIMP2 DPM3 PTK2B ACAT2 ALDOB COL1A1 CALCRL GHR SLC17A7 TMEM97 DCUN1D4 EPHA3 DMTN
CTSS ITGA8 DSG2 ZKSCAN4 BZW1 ACAA2 GNAI3 ATP6V0E1 TCP10L3 TCP11L1 ADH5 ETF1 RASA1 CREBBP B4GALT3 FSHB BBIP1 ALAS1 CCKAR ABCA6 ALMS1 CNPY2 CDKN2A ARF3 CCNA2
CHRD GRIK5 DICER1 DNMT3L CHMP1B CCT6A CYP39A1 POGLUT2 NFIB CSH2 CAV2 EGFR AKR1C2 ARL4C CGGBP1 GDF10 ABCA5 ARHGDIA DNAH6 SLCO5A1 AASS ARMH3 AURKA NOTCH1 AVP
HAVCR1 GSTA3 CCHCR1 RFC5 ZNF586 NPM1 FOXC2 DHRS12 APOE RHOV STK10 CA5BP1 CPNE3 ANGPTL2 WASHC3 DTL FAS GTF2E2 HSPH1 NPR2 ARHGAP22

Down-regulated or lower (203):
ABHD6, ACSBG1, ACSL5, ACTL8, ACTR5, ACVR1, ADD3, ADGRE3, ADGRE5, AKAP9, AKR7A3, AKT1, ALDH9A1, ALDOA, ALMS1, ALPK1, AMD1, ANKRD36BP2, ANO3, ANXA2P3, APOBEC3A, ARL4A, ARMC6, ART3, ASGR2,
ASIC3, ATP2A3, ATP6V0C, ATP7A, ATP8B2, ATP9A, AURKA, BAD, BAZ2A, BICD2, BLCAP, BLK, BRD3, BRD4, CACNG2, CAD, CALML3, CALY, CAMK2G, CAPN1, CBX8, CCDC93, CCL17, CD14, CD24,
CD44, CD47, CDC14A, CDC42, CDHR5, CDK16, CDKN2D, CENPS, CETN3, CHIC2, CHRD, CIRSR, CLCA1, CLEC10A, CLEC1B, CLIC3, CLINT1, CLSPN, CNOT6, CNPPD1, CNPY2, CPSF7, CR2, CRIPT, CROCC,
CSNK1G1, CSTF1, CTNND1, CYP1A1, CYP1A2, CYP2A7P1, CYTH2, DCAF7, DDX43, DEGS1, DENR, DFFB, DNAJC9, DOK4, DPT, DPYD, DSCC1, DUSP3, DUSP4, DYRK2, EAF2, EDA, EED, EIF1, EIF3G,
ENTPD4, EPRS1, ETS2, FAM13A, FBLN2, FBN1, FBXL5, FBXO11, FERMT2, FGFR2, FMO2, FTSJ1, G6PC2, GAR1, GLOD4, GPAA1, GPATCH3, GPR161, GYS1, HEXB, HILPDA, HLA-DMA, HLA-DRA, HNRNPL, HR44,
ICA1, IFI44L, IFNA10, INF2, ING1, INTS3, JADE2, JPT2, KARS1, KCNJ13, KCNJ14, KNG1, LILRB3, LINC01565, LYRM1, MAGI1, MAPKAPK2, ME2, MFNG, MNAT1, MOG, MVB12B, MYBL2, MYL9, NOP14-AS1,
NR2C2, NR2E3, NUP133, NUP210, NUP93, NUS1P3, OXCT1, P2RY13, PAFAH1B1, PDE4DIP, PGRMC1, PIGB, PIGK, PIK3C2B, PMS2P5, PRP4K, RBM48, RECK, RFX5, RIDA, RPL18, RPL39L, SEC61A2, SGF29, SHB,
SIKE1, SLC25A46, SLF2, SMNDC1, SNCA, SNRPD3, SNTB2, SPTAN1, STAT5B, STC1, TATDN2, TG, TIMM17B, TOX4, TRAPPC6A, UBE3B, ULK2, URI1, VPS72, YJU2, ZNF787, ZNF79, ZNF83, ZNF839, ZNHIT3,
ZNHIT6, ZSCAN16, ZYX
